Gene list: GSE197850 4 V 2 GLUCAGON HUMAN
Species: Homo sapiens
Database: Enrichr library RummaGEO DrugPerturbations 2025
Study: GSE197850
Set type: genes differentially expressed after treatment with a drug or compound
Resource: https://rummageo.com/

Up-regulated or higher (1385):
CCDC43, TEX261, RBM39, GINS2, TRMT61A, MASP1, ITGA7, TMEM144, CEBPZ, MRPS30, PCSK7, PCDH7, MIEF2, TPI1, NOC3L, QSOX2, NRSN2, SGMS2, RRP8, POU4F1, RARRES2, SMAD9, LCMT2, GATAD2A, TMEM185A,
TOPBP1, LGR4, CCNB1IP1, USP34, PDGFB, ITPR3, DHX36, PEA15, LRCH4, NPNT, PPP2R2A, RCAN1, CCDC183, MACROH2A1, COL5A1, RNASEH1, ATP2B1, PNN, DNAJC5, COMT, RALGAPA2, RNASE12, SLPI, TSNAX, PTTG1IP,
USP37, VPS13A, AMER1, TM2D1, ZBTB18, SCAF11, DRC9, SHC4, RNF146, TUG1, DNAJC15, GUCY1A2, RTF1, GNG12, TRIP10, TASOR2, IPO11, DMXL2, ERP44, AP3S2, MTMR4, PAQR4, NOP2, PRPF39, CYB5D1,
DAG1, AK8, ZYG11B, CSNK2A2, NAA20, DUOX2, TMEM47, RUNDC1, SEL1L3, EBNA1BP2, SETD3, AP4E1, ARHGEF11, NPR2, WDR76, RNGTT, BRIX1, DOK7, IBA57, SIK3, HSPG2, ANKRD28, EFR3A, DCUN1D2, DDX54,
PPTC7, KLHL23, VAMP5, REEP2, AGO2, NGFR, POGLUT3, LEMD2, HSPA13, TMEM91, ADAMTSL5, RASAL2, SLC39A14, PCNX2, MCM7, RPL22L1, UBA2, C11orf24, PDIA6, TWSG1, PPFIBP1, KMT2E, RBM10, PRRX1, CILP,
GLB1, GALE, GSTM3, ELP3, HCFC2, WDR45B, CLUH, SLC34A2, MCMBP, PKMYT1, IGF2BP1, RBM18, ADO, MLH3, TBCE, HS2ST1, KIF5B, PPIG, SDC4, IGF1R, TTC4, CYP2J2, CREB1, ACTA2, CHEK1,
SAMTOR, B3GNT2, PAG1, KLHL21, NEDD9, RDX, FECH, SNRPD2, UBE2N, NFKBIB, CHD1, AMOTL2, RNF41, EEF1A1, AIF1L, MYO7B, WEE2, IGFBP5, CHPF, ADAMTSL4, CCT4, RHOBTB2, DCAF13, PDLIM3, MOXD1,
PALM2AKAP2, ENO1, FZD8, KCNJ8, NFIL3, GEMIN5, PDPR, SRSF7, KLHL42, FER, SMARCC1, ZNF592, CPSF3, PVR, PAFAH1B1, GMPS, DCLK2, TADA2A, ABHD12, UTP15, HEATR3, S100A9, DNM1L, TMEM181, NHLRC3,
PCNA, RBM8A, SLC39A1, CPXM2, AEBP1, ZBTB42, SRPK2, MAP2K4, INHA, ARPP19, FBXO2, SUPT16H, FKBP10, FBLN2, RNF217, CORIN, ENO2, POLR1A, KREMEN1, GALNT15, FAM216A, TNNT1, ZNF536, SNX14, METRNL,
FAM162A, RGS3, MAN2A1, CDH24, PHF24, RPAP2, HECTD1, DNAH1, IBTK, USP21, STRN3, SLC19A1, HAPSTR1, PERP, PUS7, OSGIN2, CHAF1A, MRPL1, LEO1, MPV17, PCBP4, HPS5, HYAL2, SH3GLB1, SETBP1,
PLOD1, PKN2, ABCE1, TMEM9B, AHNAK2, AGL, TMEM131, GAL3ST3, PARVA, PLAC9, ANKH, ACOT9, AOPEP, DCTPP1, SERBP1, EXOC5, MED15, TBPL1, PHF10, SELENOM, UNC119B, IPO7, SRRD, GP5, SRRM1,
SRCAP, ING3, DFFA, RICTOR, C21orf91, MAP3K7CL, MDGA2, SESTD1, THOP1, POLD3, BCL2L2, USP15, SDAD1, LARP4, C6orf89, SRSF4, UBR3, ST3GAL6, FASTKD1, SLC60A1, KRT80, POM121, UNC13D, NRP2, USP38,
HSPB6, TP53INP2, GTF2H4, ALG9, SMAP2, TPR, SGTB, KCTD10, NLE1, MCFD2, NCLN, TOMM40L, DNAJC13, PPAN-P2RY11, TAF5L, C5orf22, KPNA1, FSD1L, TAF1D, STX12, WWP1, SRFBP1, OLFML2A, SEMA3D, RAB7A,
TENT2, POFUT1, WDR26, METAP1, LYPLA2, CLN6, TGOLN2, GATM, LURAP1, FHIP1A, ZNF236, STK35, CNOT9, CPA4, CMTM4, ICE1, DPYSL3, GALNT5, PDE1A, LRRC75A, P4HB, ZNF853, BAK1, CCSER2, TRPM7,
SGTA, URB2, ANAPC1, TIMM23B, NCOA2, SACM1L, DDX50, CCT2, DNAJB2, ANKRD13A, CACNA1D, STX3, LRRC41, HOOK1, ZNF638, POGLUT2, PLAC8, TTC19, MCM6, DDX18, CUL5, ACTC1, ADAT1, TMED1, CCDC54,
UTP20, FAM169A, USP47, BPNT2, LOX, CDC25A, GALK1, SKIL, TNFAIP1, PDCD11, CCDC3, CDC6, HLA-A, FHIP2B, SIPA1, MTFP1, ZC3H14, PELO, ABHD16A, CRYAB, TMEM18, VAMP2, DIS3L, AIMP1, MAPK1,
WDR43, CHD7, RIC1, UCN, ERC1, ACTR3, DOK4, ZNF367, XYLT2, CDT1, SH3D19, MUSTN1, TUBG1, NUP205, PDZD8, FZD2, MRPS11, GRAMD2B, ZBED6, STK39, AIFM2, LTO1, TACR2, MSANTD4, RAB11FIP2,
TMEM161B, ARMCX6, MTMR3, TM2D3, FLNC, SHC1, YY1, YWHAG, VAPB, NAA15, VPS4A, ITLN2, NAPG, BAZ1A, ADGRL3, TUBB, MXRA7, SPECC1L, KIRREL1, CDH10, GINS1, RLF, DDX47, MAN1A2, EXOC6B,
MSH6, EIF3M, GPNMB, SOX15, CCND2, SH3BGRL3, NRP1, UBXN11, MPRIP, TANC1, KPNA4, SCARB1, WFS1, TMPPE, RAPGEF5, CERK, EGLN3, MTR, AKT1, USP48, PBX2, DNAJC18, BTBD9, POLK, INSR,
CBX5, NUP58, ROCK2, MAPKAPK5, UBE3C, CD302, MYO1D, WDR3, PDE10A, PUM3, RFC4, ACP2, MRC2, SLC25A21, LIFR, FOSL2, FAM131A, SLC25A40, TPM3, STOML1, RPTOR, KHSRP, NCKAP1, TMEM192, GANAB,
ACVR1, HCFC1R1, FUCA1, USP25, ATP1B1, HSDL2, ARHGAP44, PDRG1, RNPS1, PWP1, MYH16, ADH5, IPPK, C6orf163, DGCR8, NAT10, LIN9, CCDC137, CCT8, USP54, MTMR9, CSRNP1, FANCL, PSMC3IP, LMTK2,
TMED5, RRAS2, TCTN3, HSPB7, PGAM4, RFX2, SYPL2, NAA35, AFF4, MORN4, HNRNPR, ATAD1, GALNT17, YBX3, KLF10, ASB1, USP13, PARP1, STAT5B, CERS6, CSGALNACT2, SHROOM1, EIF5, CC2D1B, KXD1,
SEC23A, TNFRSF12A, HNRNPC, DPY19L1, CTSC, GRSF1, PRIM1, DNAH2, MYH3, SLC35E3, TAGLN, CACNA2D3, MLXIP, OSGEP, VIPR2, AZIN1, LRP6, MSH2, SLC38A1, ESRP1, CSRP1, EXO1, HSPA5, LONRF2, EML4,
NFYB, RMP64, ANKRD17, REV1, INTS2, SSH1, MESD, BUD13, LRRC58, SLC8A1, SPOUT1, CSKMT, TRPS1, HIF1AN, SLC17A5, IDS, MCAM, SCAF1, KIAA2013, MAN2A2, CISD2, DCAF1, ARIH1, TRAK2, ARFGEF3,
ALDH3A2, PHACTR2, SYNGAP1, SLC7A6, POLR1B, TBC1D8, SYNGR2, GREB1L, GRIN2A, RSL1D1, APOA1, ICMT, ST6GAL1, CSRNP2, AFG3L2, PLCG1, MTFR1L, TAFA4, HELLS, NAF1, SIDT2, TCEAL7, M6PR, EIF4G2, MAP2K3,
ZFYVE16, ABCF1, TNFRSF19, MUC16, ATP11B, P3H2, AS3MT, ARHGEF12, LLGL2, COMMD3-BMI1, CCNT1, PCDH20, CCDC158, GINS4, VRK2, SUSD6, CFH, TMEM43, MINDY4, COL9A2, ITGA1, SYNCRIP, ADAM17, SMG5, ANXA3,
SPON1, BCL2, DUSP3, RABGGTB, POM121C, PNO1, RRN3, USP9X, POLI, SLC43A3, HEG1, MAP9, PPIL1, HIGD1A, SRSF3, DCAF5, NADSYN1, HIPK1, TUBA4A, NF2, NRIP1, GXYLT1, POSTN, PDLIM2, PALS1,
POPDC1, DHX16, PMEPA1, STRIP2, ZNF512B, PER1, VCL, PTPN11, USP22, ZNF12, SH3GL3, ANKRD40, CYB5R1, ZFP36L1, CNN1, KANSL1, RAP1A, FSTL3, CD109, DDA1, MFN2, TUBB2A, MPZ, MAPK4, PTEN,
BMPR1A, TRIP12, RPS6KA3, ACTA1, UTP14A, RNF138, VIRMA, OLFM2, FARSB, PWWP3B, STK17A, CHPF2, SYNJ2, RFC2, TLCD4, LVRN, EPHA3, TMEM107, GPN2, MTRR, TMEM237, NOTCH2, DENND4C, MPPE1, EIF4A2,
MCM5, SYTL2, RNF112, FGFR1, CIRBP, CHTOP, TOGARAM1, BRD4, PAPSS2, DCPS, SPCS3, EXTL3, PAQR3, LTBP3, GGA2, TMED7, SIK2, AP5M1, MRTO4, CRYZ, SLC28A1, NEXN, MYOZ1, PPP1R21, NOP56,
ACTN4, ERGIC2, ATAD2, COL1A2, POLD1, CIPC, ATF6, CYP1A1, RIMOC1, PHKA1, MYH10, SAMD14, DDR1, C19orf38, POLA2, RND3, ADAMTS2, TENT5B, LNPK, DYNC1LI1, CARD9, SEC61G, FKBP14, LRP12, ZBTB2,
TIMP1, USP53, SYNPO2L, CSPG5, ATP1B4, SSR3, IDH3A, MYH7, FGFR3, OBI1, TM9SF3, CCDC50, B3GAT3, TMED4, CRY2, KCNQ2, NIP7, CDC42EP3, POLR3F, RAB33B, RAB24, LINS1, ARHGAP35, TNPO2, FURIN,
EIF4E, NDNF, LRRC15, LPIN2, LHFPL2, WDR36, TUBB4B, CDC50A, WDR54, RAI14, DTL, P4HA1, KRR1, SLC35F5, VKORC1L1, RAB21, NOL11, MMS22L, COL6A2, FASTKD2, DIAPH1, MEF2A, HDAC2, PLEKHA1, POLR1F,
PPP3CC, PGAP3, SHROOM3, ZFP91, ZMYND15, CALR, WDHD1, FSCN2, TMCC1, ACBD6, MAB21L4, ECPAS, NPPA, UGGT1, ANKRD2, PREPL, DNAJC3, TMEM109, DHX37, FAAP100, BACE1, IGF2, CASQ1, PDIA3, DDX3X,
CSRNP3, DDX51, LIMS2, UBA6, RNF14, MOB4, VWA7, NEDD1, SCARB2, NOPCHAP1, CEP290, TUBB2B, MCM10, ILRUN, GPRC5B, SPOCK2, EXTL1, TIPIN, TDG, THBS4, PAQR8, ADAM19, HSPA4, TSR1, E2F6,
ELOVL7, GP1BA, TRA2B, SUV39H2, FBXO21, ATP13A3, KLHL18, ABRA, RIMKLB, SLC66A1, JPH1, PDK3, IMPDH2, RAD54L2, ADM, TPM4, GLG1, CDH8, ATP2C1, UQCC6, RABEP1, CPEB4, BCAR1, PJA2, CWF19L1,
JPT2, NOP14, HAUS6, RPF2, KPNA6, LRIF1, UBR7, DARS1, MNAT1, AMIGO1, RAB30, BCL11B, EIF4H, C5orf15, ARHGAP45, ZNG1A, LAMA1, FAM181A, CD59, TTC39A, PYGL, TSPAN12, C6orf58, ZNF248, SGSM3,
ZNF548, CPNE3, SLBP, IREB2, RRAD, MAP4K3, POLR2M, FERMT2, TOR1AIP1, SARAF, RBM26, CSDC2, VPS45, PAFAH1B2, CCDC47, ZPR1, DEGS1, MKLN1, ZC3H8, GEMIN4, JAK2, MAK16, SURF6, TTC21B, ADAMTS3,
PRKCA, SLC47A1, TARS3, CYRIB, ERO1A, FEM1B, ERLIN2, DHX9, FSCN1, C2CD3, CD164, RHOBTB3, EMSY, BBX, TMEM40, MFN1, SRSF2, CTNNA3, TMEM127, UBTF, RRP12, DNAJC9, LSM14B, SLC37A4, CASQ2,
CAPZA2, DHX15, PPP1R12A, NCS1, POGK, PITRM1, XPO5, SCYL2, TEX2, EMC1, PAM16, MBD4, HSFX2, EDEM3, TMX3, WDR12, CNIH4, JAM3, TAOK1, SS18, DNAJC8, TXNDC12, ADAT2, LANCL2, CASP3,
STK24, POGLUT1, PRP4K, IL6ST, ZBTB35, SNX24, KRT18, DNAJB5, ATL3, HLA-B, CFL2, NOTCH2NLB, ENTPD4, CSE1L, AGFG1, ETV6, PORCN, NXN, TNNI3, ADAM9, TMPRSS4, VKORC1, EPB41L3, OTUD6B, HARS1,
PEX3, NACC1, SYNJ2BP, XPO1, COL12A1, ATRN, SACS, PEDS1, MAPK6, DIDO1, UBE3B, MALT1, KIAA0040, TRIM24, DNAJC24, C1GALT1, SEMA4D, ZNF827, NOLC1, RPS6KL1, NCAM1, PLA2G15, RANBP6, BEND3, STAU1,
BCL7B, POLR1G, HIPK2, CRTAC1, SFPQ, DPEP3, LNPEP, MMGT1, MED12L, CNOT11, TMTC3, LUZP1, GORAB, PATL1, ZNF185, PANX1, LEPROTL1, UBAC1, SMCHD1, FAM13B, CHD1L, SLC22A23, KCP, INO80, ATP6V1C1,
PHF20L1, CDH11, ERLIN1, FLRT2, KRT5, DNAJC17, RNF166, UBE2G2, CDK4, LGALS12, BCLAF1, SNRPD3, FARP1, COPS2, NAA25, ENTPD7, PTK2B, SEMA3G, CTNNA2, MED29, FUT3, EHD1, ATP1A2, BDP1, FAM177A1,
CRABP2, RRAGB, RNASE3, TOP3A, UTP4, L3HYPDH, PPT1, ACTN3, TMEM179B, SYT13, GNL1, P4HTM, INKA2, CSTF2T, DDHD2, ATG2B, ITSN2, KPNA3, ZNF544, HOMER1, ANP32E, PDXP, TM9SF1, EXT2, CEMIP2,
SLC1A1, ARMCX3, MYH11, SPATS2L, MAGT1, DDX41, MYL7, ARL5B, GSK3B, ENSA, DIP2B, ETF1, NR3C1, ARRDC4, CDIN1, ITGB1, PSME3IP1, PCM1, ORAI2, CDV3, MFAP3, TEAD4, DTD1, BRIP1, FIGNL1,
HECW2, MTRF1L, FITM2, ACE2, PCNX4, ITPRID2, FAM133B, B4GALT1, NOP58, TNIK, BTN2A1, NAPB, EGFL7, SRSF10, ZNRF3, ACTN2, TMEM223, RBL1, PGBD1, STIP1, HLA-C, HSP90B1, MTF2, PITPNM3, HNRNPDL,
PKNOX1, SNRPB, ZNF337, MAP4, GAS1, TMEM106B, ARID1A, NARS1, EFNA1, SLC30A2, SZRD1, SELENOT, TMEM165, RPN1, FANCA, NSMCE3, LRCH1, QSOX1, EXOC2, DDX56, ECE1, DCBLD2, TRIM9, ACER3, FNDC3B,
TMEM248, LLPH, MTMR7, CCDC27, ZFPM1, PGGT1B, JMJD6, CDC5L, TMED9, PAWR, JAML, EPPK1, SRSF1, EPHA7, PICALM, PPP4R3B, STBD1, UBXN2A, HIF3A, PPRC1, CKAP4, PHF3, COLEC12, ARMC8, CLPB,
SHQ1, ITGAD, SMAD7, IL3RA, MOGAT1, AP3M2, SNX17, NR4A3, GUCY1B1, MSRB3, DNAJC21, CEP170, TRIM23, CASD1, PDE3A, ADCY2, PLEKHO1, CHST10, LPP, PTGFRN, NECTIN3, PPP1R15A, ARHGEF37, APLP1, SERPINB7,
ABHD5, CCDC86, ERCC8, MIB1, MEI4, SMYD5, OTUD3, OTUD4, SDC3, ZDHHC20, ABCB10, RALGPS1, AK2, CNOT12, HOMER2, TNNT3, SPCS1, LRRC23, LMCD1, GPC6, ALPK3, PDLIM4, PUS7L, RFC3, CAB39,
PPME1, LDHA, DBNL, KRT8, SPAG4, TXNDC11, NEU3, SFXN1, SORT1, ART3, CSRP3, MPP7, FUBP1, CCT6A, DNAAF3, DIPK2A, PRDX4, LRRC38, ST8SIA2, ZNF48, ARHGEF6, MCM3, HACD3, GOLGA6B, SMPD1,
DPP7, FBXO42, AKIRIN1, BAG5, SYNM, ARHGAP22, SPRY1, CRIPTO, YAF2, ASCC2, NUDCD1, STARD7, PPM1A, RORA, POMGNT1, MRS2, TSPAN3, NUP43, ANKRD46, TUBA1B, SLC39A13, XRCC4, CENPP, TMED10, AJUBA,
ERVK3-1, CPNE1, CDH2, CSTF2, DNAJC25, RNF149, TLK2, PAK1IP1, PLAGL2, DYRK1A, CRELD1, EXOSC2, MCM4, ZFHX2, SLK, CLEC16A, PGK1, RFK, SLC25A4, NOP16, GTF2H1, RAD23B, ABI2, CXADR, FNDC3A,
ARFRP1, NOVA1, FST, MELTF, SSB, MYOM3, ZNF710, SMARCD3, DVL3, TTC28, PUF60, CUL2, RBM17, CYP17A1, FARP2, RAPGEF2, TUBB6, GOLIM4, ENTPD6, LOXL2, NAE1, LITAF, LARP1, RASSF1, FAN1,
ADAMTS15, ARHGEF9, ESF1, PDS5B, MAP3K7, EIF4A1, TAS1R3, PDPK1, PRKAG1, RRP15

Down-regulated or lower (1430):
AACS, ABAT, ABCA1, ABCB4, ABCC5, ABCC6, ABCC9, ABCG1, ABHD10, ABHD6, ABLIM2, ABLIM3, ABR, ABRAXAS1, ABTB1, ACAA1, ACACA, ACACB, ACAD10, ACBD7, ACKR4, ACLY, ACOT1, ACOT2, ACOT7,
ACOX2, ACOXL, ACSBG1, ACSL3, ACSS3, ACTR5, ACYP1, ADAM11, ADAM22, ADAMTS12, ADAMTS14, ADAMTS5, ADAMTS6, ADAMTS7, ADAMTSL1, ADAR, ADCY1, ADCY5, ADCY9, ADD1, ADD2, ADD3, ADGRB2, ADIPOR2, ADNP,
ADNP2, ADRA2B, ADRB2, AFAP1, AGMO, AGPAT2, AGPAT4, AGTPBP1, AIFM1, AK9, AKAP7, AKR1A1, AKT1S1, ALCAM, ALDH16A1, ALDH2, ALDH4A1, ALDH6A1, ALDH7A1, ALDOC, ALG13, AMMECR1, AMOT, AMPH, AMY2B,
ANGPT1, ANK1, ANK2, ANKRD11, ANKRD18A, ANKRD18B, ANKRD36, ANKRD36C, ANKRD44, ANKRD63, ANO5, ANOS1, ANP32B, ANTXR1, ANTXR2, APBA1, APH1B, APLP2, APOBEC2, APOBEC3C, APOE, ARAP1, ARAP3, ARF5, ARFGAP1,
ARHGAP11A, ARHGAP18, ARHGAP26, ARHGEF10, ARHGEF19, ARHGEF2, ARHGEF3, ARID5B, ARL6IP1, ARL6IP5, ARMCX1, ARMCX5, ASAP2, ASAP3, ASB11, ASB15, ASB16, ASF1A, ASPG, ASPM, ATF7IP, ATG13, ATOSA, ATP11C, ATP6V0A1,
ATP6V1H, ATP8A1, ATPSCKMT, ATRX, AUH, AURKB, AVIL, AZIN2, B3GALT2, B3GNT7, B4GALT5, BACH2, BAHCC1, BAHD1, BAIAP2L2, BANF2, BASP1, BCAP31, BCHE, BCL11B, BCL2L11, BCO2, BCORL1, BEX2, BICRA,
BIRC5, BLOC1S1, BLTP1, BMERB1, BMF, BORA, BRD3, BRINP1, BTBD8, BTG2, BUB1, BUB3, C11orf71, C11orf87, C12orf57, C1orf105, C1orf115, C1orf122, C1orf226, C1S, C8orf82, CA14, CABLES1, CACNA1G, CACNA2D2,
CACNG4, CADPS, CADPS2, CAMK2A, CAMK2G, CAMTA1, CAPN1, CAPNS1, CAPRIN1, CARD8, CARMIL1, CBR1, CCAR1, CCDC141, CCDC159, CCDC18, CCDC28B, CCDC32, CCDC69, CCDC7, CCDC71L, CCDC85A, CCDC91, CCDC92, CCDC9B,
CCNA2, CCNB1, CCNB2, CCNB3, CCNF, CD44, CD47, CDC25C, CDC42BPA, CDCA3, CDCA8, CDH13, CDHR1, CDIPT, CDK1, CDKN1B, CDKN1C, CDKN2C, CDKN2D, CDPF1, CDR2, CECR2, CEND1, CENPA, CENPE,
CENPF, CEP126, CEP55, CEP70, CERT1, CFAP70, CFAP73, CFHR2, CFLAR, CHD3, CHN1, CHORDC1, CHRM4, CHTF8, CIRSR, CKAP2, CKAP2L, CLASP2, CLCNKB, CLEC11A, CLEC2D, CLIC5, CLSTN1, CMBL, CMIP,
CMPK2, CNTN3, CNTRL, COL11A2, COL3A1, COL6A1, COLGALT2, COMMD3, COQ2, COQ8A, CORIN, CORO2B, CORO7-PAM16, COX16, COX5A, CPEB1, CPPED1, CPXM1, CPZ, CREB3L4, CREBL2, CRHBP, CRIM1, CSF3R, CSTF3,
CTDSP2, CTDSPL, CTSD, CTSV, CTXND1, CUEDC1, CUL4A, CUL7, CUL9, CUTA, CXCL10, CXXC4, CYB561A3, CYB5R2, CYBRD1, CYP39A1, CYP4V2, CYP51A1, CYTH2, DACH1, DACT1, DARS2, DBI, DBX1, DCAF11,
DCAF12L2, DCAF7, DCTN2, DCUN1D3, DCX, DDIT4L, DECR1, DEMA1, DENND2A, DEPDC1B, DEPP1, DGLUCY, DHCR24, DHCR7, DHDDS, DHFR, DHFR2, DHRS4, DIAPH2, DKK1, DLGAP1, DLGAP5, DMAC1, DMKN, DNAH12,
DNAH14, DNAI3, DNHD1, DNPEP, DOCK1, DOCK4, DPP10, DPYSL2, DRC4, DSCAM, DST, DTWD1, DTX3, DTX3L, DUT, DYNC1I2, DYNC2H1, DYSF, DZIP1L, ECHDC2, ECHDC3, ECHS1, ECI2, EDA2R, EEF1AKMT4,
EFNB1, EGF, EHHADH, EID1, EIF3C, EIF4E3, EIF4EBP2, EIF4G3, EIF5AL1, ELL2, ELMOD2, ELOVL5, ELOVL6, EMID1, EML1, ENOX1, EPAS1, EPB41, EPB41L2, EPB41L4B, EPDR1, EPHA4, EPHB3, EPOR, ERBB4,
ERCC5, ERI2, ESPL1, ESR1, ETFA, ETS1, EVL, EXOC4, EXPH5, EZH1, FAAH2, FABP2, FADD, FADS2, FAH, FAHD2A, FAM107A, FAM117B, FAM227B, FAM241A, FAM43A, FAM50B, FASN, FAXDC2, FBH1,
FBLL1, FBN1, FBN2, FBXL15, FBXL17, FBXL20, FBXL4, FBXL7, FBXO11, FBXO32, FBXO40, FBXO8, FBXW2, FDFT1, FDPS, FGF12, FGF16, FGF18, FHIP2A, FHIT, FIS1, FITM1, FKBP1A, FMC1-LUC7L2, FMNL1,
FMNL3, FMO4, FNBP4, FNDC5, FOXM1, FOXO4, FOXO6, FPGT, FRAT1, FRAT2, FRK, FRMD3, FRMD4A, FRMD4B, FRMPD4, FRY, FSD2, FTH1, FXYD6-FXYD2, FYCO1, FZD5, GAB3, GABARAP, GABARAPL1, GABRB3,
GALNT15, GAMT, GANC, GAP43, GAREM1, GAS2, GATB, GCA, GDA, GDF2, GDI2, GDPD1, GFPT1, GFRA1, GHITM, GIPC1, GIPR, GJA3, GJA5, GLCCI1, GLP1R, GLRX, GLYAT, GLYCTK, GMIP,
GNAI2, GNAL, GNAS, GOLGA2, GOLGB1, GPANK1, GPC2, GPR162, GPR173, GPR22, GPRASP1, GPRIN3, GPSM2, GPX3, GRAMD4, GRB10, GRB14, GREB1, GRID1, GRIPAP1, GRK3, GSPT2, GSTM2, GSTT1, GTF3C6,
GTSE1, H1-10, H2AC11, H2AC19, H2AC25, H2AC4, H2AC6, H2AX, H2AZ2, H2BC11, H2BC21, H2BC4, H2BC5, H3-3B, H3C7, H4C15, HADHA, HADHB, HAPLN1, HBP1, HDAC5, HDAC6, HDAC9, HECA, HERC5,
HERC6, HES6, HEY2, HHAT, HIBCH, HIF1A, HIGD2A, HINT1, HJURP, HMCN1, HMG20B, HMGB1, HMGB3, HMGCR, HMGCS1, HMGN5, HMMR, HNRNPA1, HNRNPA2B1, HNRNPH3, HNRNPL, HOXB3, HOXD1, HPS1, HROB,
HS6ST1, HS6ST3, HSD17B10, HSD17B11, HSD17B12, HSD17B4, HSD17B7, HSPA12A, HSPA4L, HSPB3, HTR4, HUNK, HYCC1, ICA1, IDH1, IDI1, IFI27L1, IFI27L2, IFIT1, IFT20, IGDCC4, IGFBP4, IGFBPL1, IGSF11, IGSF3,
IKBKE, IL15, IL17RA, IL17RD, INCENP, ING4, INPP1, INSIG1, INSL4, INSYN1, IP6K2, IQCE, IQGAP2, IQGAP3, IRF1, IRF6, IRF9, IRS1, IRX3, IRX4, ISCU, ISL1, ITGA9, ITM2C, ITPR1,
ITPR2, ITPRIPL2, JAG1, JAKMIP2, JPH3, JPT1, JUP, KALRN, KAT2B, KATNAL1, KATNAL2, KAZALD1, KBTBD11, KBTBD13, KBTBD7, KCNA4, KCND3, KCNH7, KCNH8, KCNIP2, KCNJ11, KCNJ2, KCNJ5, KCNMB3, KCNT2,
KDM3B, KDM4A, KDM5A, KIAA0319, KIAA1217, KIF11, KIF14, KIF18A, KIF18B, KIF20A, KIF23, KIF2C, KIF3C, KIF4A, KIFC1, KIZ, KLHDC3, KLHL24, KLHL36, KLHL38, KLHL7, KMT5A, KNL1, KNSTRN, KPNA2,
KRT10, KY, L3MBTL4, LACTB, LACTB2, LAMA2, LAMC1, LAMTOR4, LASP1, LBHD1, LBR, LDAF1, LDLR, LDLRAD3, LDLRAD4, LGALS3, LHX9, LIN7A, LMBR1, LMBRD1, LNP1, LOC102724560, LPAR3, LPCAT1, LPCAT4,
LRATD1, LRBA, LRFN1, LRIG1, LRMDA, LRP1B, LRP8, LRRC10, LRRC17, LRRC39, LRRC4, LRRC4B, LRRC66, LRRFIP2, LRRTM3, LRSAM1, LTBP4, LUM, LURAP1L, LYNX1, LYRM1, LYRM4, LZTFL1, LZTS1, MACROD2,
MADD, MAF1, MAGED1, MAGED2, MAGED4, MAGEF1, MAGEH1, MAGEL2, MAOA, MAP1B, MAP1LC3B, MAP3K20, MAP3K5, MAPK12, MAPK3, MAPKAPK3, MAPRE3, MARCHF11, MARCHF8, MARCKSL1, MARF1, MAST3, MBOAT1, MBOAT7, MCCC1,
MCCC2, MCF2L, MDGA1, MDK, MDM4, MED18, METAP1, METAP2, METTL4, MFAP2, MFSD1, MFSD6, MGAT4B, MICA, MICAL1, MICU1, MICU2, MID1IP1, MIMS2, MINDY1, MKI67, MKNK1, MKRN1, MLF1, MMAB,
MMP1, MMP2, MMP24OS, MOK, MORC2, MORF4L1, MORF4L2, MPP2, MPST, MRAP2, MRPL23, MRPS33, MSI2, MSMO1, MSRA, MTERF4, MTMR10, MTURN, MTUS1, MTUS2, MUSK, MVB12A, MVD, MVK, MXD3,
MXD4, MXRA8, MYH14, MYH15, MYH6, MYL3, MYLIP, MYLK3, MYO15B, MYO16, MYO5A, MYOM2, MYZAP, MZT2B, N4BP2L2, NAIP, NAP1L2, NAV2, NBEAL1, NBPF11, NBPF15, NCAPD2, NCAPG, NCBP2AS2, NCOA3,
NCOA4, NCR3LG1, NDC80, NDE1, NDN, NDUFB11, NDUFB2, NECTIN1, NEDD4L, NEIL3, NEK2, NEK3, NEK8, NEURL1B, NFATC1, NFATC2, NFE2L1, NFIA, NGRN, NHS, NHSL1, NICN1, NIPSNAP1, NIPSNAP2, NIPSNAP3A,
NIT2, NKAIN2, NKD1, NKX2-5, NLGN1, NLGN2, NOD1, NOMO1, NOMO3, NOS1AP, NOSTRIN, NOTCH3, NPC1, NR1H2, NR3C2, NRBP2, NRDC, NRTN, NRXN1, NSDHL, NSUN7, NT5C1A, NT5M, NTN4, NTPCR,
NUDT14, NUDT19, NUDT2, NUDT3, NUDT7, NUF2, NUSAP1, ODF2, OGDHL, ONECUT1, OPCML, OPTN, OSBPL3, OSR1, OTOGL, PABPC1L, PABPN1, PAFAH1B3, PAIP2, PAIP2B, PALMD, PANX2, PAPPA, PAQR9, PARD3B,
PARD6G, PARM1, PARP12, PARP14, PARP4, PARPBP, PAX6, PBK, PBLD, PBX1, PBXIP1, PCARE, PCCA, PCCB, PCDH17, PCDH18, PCDHA10, PCDHA3, PCDHA6, PCDHB10, PCDHB13, PCDHB14, PCDHB15, PCDHB16, PCDHB2,
PCDHB3, PCDHB7, PCDHGA5, PCDHGB4, PCDHGB6, PCDHGC4, PCMTD1, PCMTD2, PCYT1B, PDCD4, PDE1C, PDE3B, PDGFRB, PDHB, PDZRN4, PEAK1, PEBP1, PER3, PEX39, PGAM2, PGF, PGM2L1, PGPEP1, PGRMC1, PHACTR1,
PHF19, PHF21B, PHKB, PHLDB3, PI15, PI4KA, PIERCE2, PIF1, PIGG, PIH1D1, PIK3C2B, PIK3R2, PIK3R3, PIMREG, PINK1, PIP4K2A, PIR, PKIB, PLA2G3, PLA2G4F, PLA2G6, PLAT, PLBD1, PLCB4, PLCD1,
PLCD4, PLCG2, PLCXD3, PLD3, PLEKHA6, PLEKHG4B, PLEKHH3, PLIN3, PLK1, PLN, PLPBP, PLPPR2, PLSCR3, PLXNA4, PLXNB1, PLXNB2, PM20D1, PMFBP1, PMPCB, PMVK, PNPLA3, PNRC2, POC1B, PON2, POU2F1,
PPA2, PPARD, PPFIBP2, PPM1J, PPM1L, PPP1CC, PPP1R12B, PPP1R1A, PPP1R1C, PPP1R9A, PPP2R2B, PPP2R5A, PRDM8, PRDX3, PREX1, PRIMA1, PRKCH, PRKCSH, PRMT2, PROB1, PRPS2, PRPSAP1, PRR11, PRR36, PRRG3,
PRTFDC1, PRXL2A, PSIP1, PSMB6, PSMB8, PSMD10, PSME2, PSRC1, PTAR1, PTCHD4, PTGES2, PTGR3, PTMS, PTPMT1, PTPN3, PTPRG, PTPRS, PTPRU, PTRHD1, PTTG1, PXDN, PXMP2, PYROXD2, QPRT, R3HDM1,
RAB11A, RAB27B, RAB32, RAB39B, RAB43, RABGAP1L, RACGAP1, RAD21, RALB, RALGPS2, RALY, RAPGEF3, RAPGEF4, RARB, RARG, RASA3, RASD1, RASGRP1, RASL10B, RASL12, RASSF3, RBFOX1, RBM14-RBM4, RBM25, RBM33,
RBM48, RBM8A, RC3H1, RCAN2, REC8, RELN, REPS1, RETREG1, RETSAT, REXO5, RFX5, RFX6, RGL2, RGN, RGS12, RGS4, RHOBTB1, RHOQ, RHOU, RILPL2, RIMBP2, RIMS3, RMDN2, RNF103-CHMP3, RNF11,
RNF125, RNF144A, RNF145, RNF152, RNF207, RNF213, RNF43, RNPC3, RNPEP, RNPEPL1, ROBO2, RORB, RPGR, RPS6KA5, RRAGA, RRBP1, RRM2, RTL8A, RTN4, RTN4RL1, RUMY2, RUMY3, RUMY4, RUNX2, RXRA,
RXRG, S100A4, S100A6, S1PR3, SACK1D, SALL2, SALL4, SAP30L, SASH1, SBF2, SCAND1, SCD, SCGB1D1, SCLT1, SCN3A, SCN4A, SCN5A, SCN8A, SCRN2, SCUBE3, SDK1, SEC16A, SEC24D, SEC31A, SELENOP,
SELENOW, SEMA4B, SEMA6A, SEMA6D, SEPTIN2, SEPTIN3, SEPTIN5, SEPTIN6, SERF2, SERINC1, SERP2, SERPINF1, SERTM1, SERTM2, SESN2, SESN3, SFMBT2, SFRP2, SFSWAP, SFXN2, SGCA, SGO2, SH3BP2, SH3PXD2B, SH3RF2,
SH3RF3, SHTN1, SIAE, SIGIRR, SIRAL2, SKIDA1, SLC12A5, SLC1A2, SLC1A4, SLC25A1, SLC25A51, SLC26A7, SLC27A6, SLC28A3, SLC2A10, SLC30A4, SLC35B3, SLC35E2B, SLC38A1, SLC38A3, SLC45A4, SLC4A8, SLC6A1, SLC6A13, SLC7A8,
SLCO3A1, SLCO4C1, SLCO5A1, SLFN5, SLU7, SMARCA2, SMIM10, SMIM10L2B, SMIM29, SMIM30, SMIM44, SNAP91, SNAPC2, SNCA, SNCAIP, SNN, SNRPA, SOAT1, SOAT2, SORCS2, SORCS3, SORL1, SOX11, SP8, SPAG5,
SPATA18, SPATA20, SPC24, SPC25, SPDYE2, SPHKAP, SPIN3, SPINK5, SPNS1, SPRYD4, SPTBN5, SPX, SQLE, SREBF2, SRGAP2, SRSF11, SRSF8, SSBP3, SSC4D, ST3GAL1, ST8SIA5, STARD4, STARD8, STAT2, STAT3,
STAT6, STEAP1B, STIM1, STING1, STK10, STK11, STK17B, STMN1, STRBP, STX4, STX6, SULF1, SULT1A1, SUMF2, SUMO2, SUSD4, SYCP2, SYF2, SYNC, SYNE2, SYNJ1, SYSRN, SYT2, SYT7, TACC2,
TACC3, TACR1, TAF7, TAF8, TAPBP, TBC1D17, TBC1D2, TBC1D5, TBX5, TCEA3, TCF7L1, TCN2, TCP11L2, TCTA, TDRD7, TDRKH, TEAD2, TENM1, TERF1, TERF2IP, TESMIN, TGFBR3, THBD, THOC5, THSD4,
TIGAR, TIMM17B, TIPE1, TJP2, TKT, TKTL1, TLE1, TLE2, TLE4, TLN2, TM7SF2, TM9SF2, TMC2, TMEM121B, TMEM126B, TMEM160, TMEM163, TMEM167A, TMEM168, TMEM178B, TMEM260, TMEM37, TMEM39A, TMEM63C, TMEM80,
TMEM94, TMLHE, TMT1A, TNFSF12, TNK2, TNPO1, TNRC6B, TNS3, TOM1L2, TOP2A, TOP6BL, TOX, TP53I3, TP53INP1, TPPP, TPX2, TRAPPC5, TRERF1, TRIB2, TRIM22, TRIM5, TRIM59, TRIM62, TRIP11, TRIP13,
TRIQK, TROAP, TRPC3, TSC22D3, TSC22D4, TSEN34, TSHZ2, TSNARE1, TSPAN11, TSPEAR, TSTD1, TTK, TTLL1, TUBGCP6, TUT7, TVP23C-CDRT4, TWF2, TXLNB, TXN2, UBA1, UBALD2, UBB, UBE2C, UBE2E2, UBE2S,
UBE4B, UBFD1, UBL3, UBXN7, UCHL1, UFD1, ULK1, UNC13A, UNC13B, UNC5D, UROD, USF2, USH1C, USH2A, USP11, USP3, USP43, VANGL1, VASH2, VEGFD, VPS51, VSTM2L, VWA5A, WASF2, WASHC2A,
WASHC2C, WDFY3, WDR11, WDR44, WDR45, WDR48, WDR62, WDR72, WIZ, WLS, WSCD1, XKR5, XKR6, YPEL1, YPEL2, YWHAB, ZBTB20, ZBTB37, ZBTB46, ZC3H11A, ZCWPW1, ZDHHC11B, ZDHHC22, ZFAND6, ZFP37,
ZFTA, ZHX2, ZMAT1, ZMYND8, ZNF106, ZNF157, ZNF274, ZNF286A, ZNF300, ZNF32, ZNF385A, ZNF428, ZNF460, ZNF467, ZNF512, ZNF561, ZNF580, ZNF594, ZNF618, ZNF662, ZNF677, ZNF704, ZNF713, ZNF737, ZNF740,
ZNF75D, ZNF772, ZNF841, ZNF846, ZXDC
